Organism: Homo sapiens
Source: Harmonizome dataset LINCS L1000 CMAP Signatures of Differentially Expressed Genes for Small Molecules
Set type: small molecule perturbation
Association: gene-small molecule associations by differential expression of gene following small molecule perturbation
Measurement: gene expression by L1000 assay

Increased expression (68):
FLT1, SERPING1, TPSAB1, PRKAR2B, PCP4, CXADR, NGRN, COXFA4L2, PCSK6, SERPINF1, REG1A, PCK1, OLFM4, EFEMP1, CRABP2, COL1A2, RGCC, FHL1, CLCA1, ANGPTL2, ITGA4, CHI3L1, ST14, 1060P11.3, CAV2,
CA2, CLCA4, MINDY1, ACKR3, TMSB15A, SULF1, GPM6A, CA9, TPP1, RGS13, KRT20, IQGAP1, RARRES2, RUBCNL, JCAD, CKB, SELENBP1, NUPR1, FABP6, ADAMDEC1, A2M, ADA, FGFR3, BTG2, EGR1,
MXRA5, MMP9, ALDH3A2, TIMP3, IDH2, IGFBP2, PTGS1, LAMA4, COLEC12, PGK1, COL3A1, ADIRF, BLNK, S100A8, MAN1A1, LILRA4, S100A9, COL4A5

Decreased expression (120):
- SERPINE2 (serpin family E member 2)
- MARCKS (myristoylated alanine rich protein kinase C substrate)
- CCNA2 (cyclin A2)
- ZDHHC6 (zDHHC palmitoyltransferase 6)
- BLCAP (BLCAP apoptosis inducing factor)
- NUP50 (nucleoporin 50)
- DICER1 (dicer 1, ribonuclease III)
- CRY1 (cryptochrome circadian regulator 1)
- IER3 (immediate early response 3)
- MMP7 (matrix metallopeptidase 7)
- EHD1 (EH domain containing 1)
- WTAP (WT1 associated protein)
- SUV39H1 (SUV39H1 histone lysine methyltransferase)
- MYC (MYC proto-oncogene, bHLH transcription factor)
- HMOX1 (heme oxygenase 1)
- S100A2 (S100 calcium binding protein A2)
- SOX9 (SRY-box transcription factor 9)
- ZC3H4 (zinc finger CCCH-type containing 4)
- FOSL1 (FOS like 1, AP-1 transcription factor subunit)
- RPP30 (ribonuclease P/MRP subunit p30)
- SRRD (SRR1 domain containing)
- USP1 (ubiquitin specific peptidase 1)
- TBP (TATA-box binding protein)
- KRT7 (keratin 7)
- PLK1 (polo like kinase 1)
- TSC22D2 (TSC22 domain family member 2)
- ACBD3 (acyl-CoA binding domain containing 3)
- CDCA4 (cell division cycle associated 4)
- HOXA5 (homeobox A5)
- PLPP3 (phospholipid phosphatase 3)
- TLE1 (TLE family member 1, transcriptional corepressor)
- OAT (ornithine aminotransferase)
- DKK1 (dickkopf Wnt signaling pathway inhibitor 1)
- BLVRA (biliverdin reductase A)
- HSPA8 (heat shock protein family A (Hsp70) member 8)
- NKX3-1 (NK3 homeobox 1)
- KRT14 (keratin 14)
- MAP4K4 (mitogen-activated protein kinase kinase kinase kinase 4)
- ECPAS (Ecm29 proteasome adaptor and scaffold)
- NET1 (neuroepithelial cell transforming 1)
- FOXO3 (forkhead box O3)
- PRKCA (protein kinase C alpha)
- GADD45B (growth arrest and DNA damage inducible beta)
- VAPA (VAMP associated protein A)
- UAP1 (UDP-N-acetylglucosamine pyrophosphorylase 1)
- SLPI (secretory leukocyte peptidase inhibitor)
- MLLT11 (MLLT11 transcription factor 7 cofactor)
- AP1S2 (adaptor related protein complex 1 subunit sigma 2)
- RPP25 (ribonuclease P/MRP subunit p25)
- RHOF (ras homolog family member F, filopodia associated)
- GABRP (gamma-aminobutyric acid type A receptor subunit pi)
- RPP38 (ribonuclease P/MRP subunit p38)
- PRPF4 (pre-mRNA splicing tri-snRNP complex factor PRPF4)
- ADGRG2 (adhesion G protein-coupled receptor G2)
- MET (MET proto-oncogene, receptor tyrosine kinase)
- JMJD6 (jumonji domain containing 6, arginine demethylase and lysine hydroxylase)
- EMP3 (epithelial membrane protein 3 (MAM blood group))
- BAMBI (BMP and activin membrane bound inhibitor)
- TM4SF1 (transmembrane 4 L six family member 1)
- FKBP11 (FKBP prolyl isomerase 11)
- ABL1 (ABL proto-oncogene 1, non-receptor tyrosine kinase)
- CDKN1C (cyclin dependent kinase inhibitor 1C)
- TIMM9 (translocase of inner mitochondrial membrane 9)
- KRT17 (keratin 17)
- CENPA (centromere protein A)
- GRWD1 (glutamate rich WD repeat containing 1)
- IMP3 (IMP U3 small nucleolar ribonucleoprotein 3)
- SFN (stratifin)
- NFIL3 (nuclear factor, interleukin 3 regulated)
- TUBA4A (tubulin alpha 4a)
- DAPK1 (death associated protein kinase 1)
- NUP98 (nucleoporin 98 and 96 precursor)
- XBP1 (X-box binding protein 1)
- RBM15 (RNA binding motif protein 15)
- ARL4A (ARF like GTPase 4A)
- SGK1 (serum/glucocorticoid regulated kinase 1)
- MIOS (meiosis regulator for oocyte development)
- INPP1 (inositol polyphosphate-1-phosphatase)
- CBR3 (carbonyl reductase 3)
- SERPINB5 (serpin family B member 5)
- CXCL14 (C-X-C motif chemokine ligand 14)
- SLC7A11 (solute carrier family 7 member 11)
- AURKA (aurora kinase A)
- BAG3 (BAG cochaperone 3)
- ZNF146 (zinc finger protein 146)
- RPL36AL (ribosomal protein L36a like)
- ZBTB38 (zinc finger and BTB domain containing 38)
- WEE1 (WEE1 G2 checkpoint kinase)
- MARCKSL1 (MARCKS like 1)
- ANXA1 (annexin A1)
- PIGC (phosphatidylinositol glycan anchor biosynthesis class C)
- HSPH1 (heat shock protein family H (Hsp110) member 1)
- TXNDC9 (thioredoxin domain containing 9)
- HSPA2 (heat shock protein family A (Hsp70) member 2)
- ID2 (inhibitor of DNA binding 2)
- TIPARP (TCDD inducible poly(ADP-ribose) polymerase)
- BRD3 (bromodomain containing 3)
- CYTL1 (cytokine like 1)
- ANK3 (ankyrin 3)
- GOLM1 (golgi membrane protein 1)
- DUSP5 (dual specificity phosphatase 5)
- HSPA1A (heat shock protein family A (Hsp70) member 1A)
- NUP62 (nucleoporin 62)
- OSER1 (oxidative stress responsive serine rich 1)
- UPP1 (uridine phosphorylase 1)
- TNPO1 (transportin 1)
- RPS4Y1 (ribosomal protein S4 Y-linked 1)
- CDC42EP4 (CDC42 effector protein 4)
- CHIC2 (cysteine rich hydrophobic domain 2)
- NRIP1 (nuclear receptor interacting protein 1)
- ARMCX6 (armadillo repeat containing X-linked 6)
- ZFP36L2 (ZFP36 like 2 zinc finger CCCH-type)
- HOXC6 (homeobox C6)
- HK1 (hexokinase 1)
- RAP2B (RAP2B, member of RAS oncogene family)
- ZFAND5 (zinc finger AN1-type containing 5)
- NOSIP (nitric oxide synthase interacting protein)
- TGIF1 (TGFB induced factor homeobox 1)
- PLK2 (polo like kinase 2)
- NFKBIA (NFKB inhibitor alpha)

Gene list: BRD-A60245366_-666_HA1E_6.0_h_10.0_um
